CPC018 A549 6H-flurandrenolide-10.0
Homo sapiens, Enrichr library LINCS L1000 Chem Pert

Set type: genes differentially expressed after treatment with a drug or compound
Resource: https://clue.io/

Up-regulated or higher (63):
- ADA (adenosine deaminase)
- BUB1 (BUB1 mitotic checkpoint serine/threonine kinase)
- BCAP29 (B cell receptor associated protein 29)
- BRCA2 (BRCA2 DNA repair associated)
- BMAL1 (basic helix-loop-helix ARNT like 1)
- HNRNPH2 (heterogeneous nuclear ribonucleoprotein H2)
- C11orf71 (chromosome 11 open reading frame 71)
- CENPS (centromere protein S)
- NTRK2 (neurotrophic receptor tyrosine kinase 2)
- B4GALT7 (beta-1,4-galactosyltransferase 7)
- ATF4 (activating transcription factor 4)
- WNT7A (Wnt family member 7A)
- ATP2B1 (ATPase plasma membrane Ca2+ transporting 1)
- WSB2 (WD repeat and SOCS box containing 2)
- CYP1A2 (cytochrome P450 family 1 subfamily A member 2)
- BCL6 (BCL6 transcription repressor)
- CIAPIN1 (cytokine induced apoptosis inhibitor 1)
- APOBEC3A (apolipoprotein B mRNA editing enzyme catalytic subunit 3A)
- FRZB (frizzled related protein)
- LAP3 (leucine aminopeptidase 3)
- AURKA (aurora kinase A)
- CACNG5 (calcium voltage-gated channel auxiliary subunit gamma 5)
- AMDHD2 (amidohydrolase domain containing 2)
- AP3S2 (adaptor related protein complex 3 subunit sigma 2)
- ALDOB (aldolase, fructose-bisphosphate B)
- ZNF451 (zinc finger protein 451)
- APOE (apolipoprotein E)
- ADH5 (alcohol dehydrogenase 5 (class III), chi polypeptide)
- ARID5B (AT-rich interaction domain 5B)
- NET1 (neuroepithelial cell transforming 1)
- CCL19 (C-C motif chemokine ligand 19)
- ADAP1 (ArfGAP with dual PH domains 1)
- HLTF (helicase like transcription factor)
- LST1 (leukocyte specific transcript 1)
- APOBEC3B (apolipoprotein B mRNA editing enzyme catalytic subunit 3B)
- H4C4 (H4 clustered histone 4)
- SLC5A6 (solute carrier family 5 member 6)
- PRCP (prolylcarboxypeptidase)
- CCNB2 (cyclin B2)
- SOX11 (SRY-box transcription factor 11)
- DACT1 (dishevelled binding antagonist of beta catenin 1)
- BTBD2 (BTB domain containing 2)
- CCHCR1 (coiled-coil alpha-helical rod protein 1)
- CCDC144A (coiled-coil domain containing 144A)
- CTSE (cathepsin E)
- GNG5 (G protein subunit gamma 5)
- CADM4 (cell adhesion molecule 4)
- TRIM13 (tripartite motif containing 13)
- PLS1 (plastin 1)
- LGI1 (leucine rich glioma inactivated 1)
- DYRK1B (dual specificity tyrosine phosphorylation regulated kinase 1B)
- ARFIP1 (ARF interacting protein 1)
- CCDC59 (coiled-coil domain containing 59)
- DDX10 (DEAD-box helicase 10)
- PKLR (pyruvate kinase L/R)
- CAPZA2 (capping actin protein of muscle Z-line subunit alpha 2)
- ASGR2 (asialoglycoprotein receptor 2)
- CYTH1 (cytohesin 1)
- ADRA2B (adrenoceptor alpha 2B)
- AP1M2 (adaptor related protein complex 1 subunit mu 2)
- GPER1 (G protein-coupled estrogen receptor 1)
- CAPN1 (calpain 1)
- NPHP4 (nephrocystin 4)

Down-regulated or lower (50):
- ABHD6 (abhydrolase domain containing 6, acylglycerol lipase)
- ALDH3A2 (aldehyde dehydrogenase 3 family member A2)
- AMOT (angiomotin)
- APOC1 (apolipoprotein C1)
- APRT (adenine phosphoribosyltransferase)
- ARHGAP26 (Rho GTPase activating protein 26)
- ARHGAP35 (Rho GTPase activating protein 35)
- ATN1 (atrophin 1)
- ATP2A3 (ATPase sarcoplasmic/endoplasmic reticulum Ca2+ transporting 3)
- ATP2B2 (ATPase plasma membrane Ca2+ transporting 2)
- ATP5F1D (ATP synthase F1 subunit delta)
- C6orf62 (chromosome 6 open reading frame 62)
- CARMIL1 (capping protein regulator and myosin 1 linker 1)
- CNOT4 (CCR4-NOT transcription complex subunit 4)
- CTRB2 (chymotrypsinogen B2)
- CTTN (cortactin)
- DOCK6 (dedicator of cytokinesis 6)
- EFCAB11 (EF-hand calcium binding domain 11)
- EPAS1 (endothelial PAS domain protein 1)
- FDFT1 (farnesyl-diphosphate farnesyltransferase 1)
- GDPD5 (glycerophosphodiester phosphodiesterase domain containing 5)
- GYG2 (glycogenin 2)
- IFRD1 (interferon related developmental regulator 1)
- ITGA2B (integrin subunit alpha 2b)
- ITSN1 (intersectin 1)
- KCNJ12 (potassium inwardly rectifying channel subfamily J member 12)
- KRT84 (keratin 84)
- MELK (maternal embryonic leucine zipper kinase)
- MSX1 (msh homeobox 1)
- NPR2 (natriuretic peptide receptor 2)
- OGFRL1 (opioid growth factor receptor like 1)
- OR7A5 (olfactory receptor family 7 subfamily A member 5)
- PGGT1B (protein geranylgeranyltransferase type I subunit beta)
- PPP2R5D (protein phosphatase 2 regulatory subunit B'delta)
- PRPF18 (pre-mRNA processing factor 18)
- PTK2B (protein tyrosine kinase 2 beta)
- PYY (peptide YY)
- RAC2 (Rac family small GTPase 2)
- SERPINA6 (serpin family A member 6)
- SH3BP5 (SH3 domain binding protein 5)
- SPICE1 (spindle and centriole associated protein 1)
- SYK (spleen associated tyrosine kinase)
- TCF20 (transcription factor 20)
- VIPAS39 (VPS33B interacting protein, apical-basolateral polarity regulator, spe-39 homolog)
- XBP1 (X-box binding protein 1)
- ZNF783 (zinc finger protein 783)
- ZNF79 (zinc finger protein 79)
- ZNHIT2 (zinc finger HIT-type containing 2)
- ZNHIT3 (zinc finger HIT-type containing 3)
- ZNHIT6 (zinc finger HIT-type containing 6)
